Organism: Homo sapiens
Source: Harmonizome dataset LINCS L1000 CMAP CRISPR Knockout Consensus Signatures
Set type: gene perturbation
Association: gene-gene associations by differential expression of gene A following perturbation of gene B
Measurement: gene expression by L1000 assay

Increased expression (250):
CHP1, POSTN, CETN2, SIRT3, RPA3, SLC3A1, FABP1, RCN2, ALDH1A1, COL1A2, CLCA1, LGALS2, FGFR3, LSM2, CDH1, DHRS11, ADD3, ACAT2, TGFBR2, CXCL14, E2F2, NTS, DMAC2L, DCXR, HMGN4,
SKIC8, ECI2, CD9, MAD2L1, TM4SF1, COL3A1, CA2, ABCD3, TLCD3A, BBOX1, NFE2L2, EFEMP1, SPTSSA, KRT1, EAPP, SLC16A1, RAB4A, FCGBP, CPA3, TMEM14B, SLC26A3, CDC42, PRUNE2, KIF20A, DLEU1,
TCL1A, ADAMDEC1, CD52, SI, PRDX3, SDHAF3, CRLF1, H2AC25, FCER1A, BPHL, CYTL1, DHDDS, F2RL1, POLE2, SPA17, ARG2, PPP1R2, PSPH, PBK, MS4A12, TUBB2A, EFHC2, DCK, MUC2, PDCD4,
CKS2, TAL1, MICAL2, ADK, SUCLG2, NEDD9, CLEC10A, MPO, SPINK5, OAT, CCNB2, CALML3, TMEM38B, TSPAN6, FAM234B, TUBA1A, ID4, IKBKE, UCHL1, HCRT, CNN3, AFP, NIPSNAP2, DLGAP5, FCRL2,
SLC22A4, NVL, UGT2B17, PCK1, CRYL1, TMEM231, MELK, TYRP1, BEX3, BBOF1, UGT2A3, CHPT1, ARNT2, ACAA2, LRRC19, CA12, CTNNAL1, CD48, CCNA2, ZG16, COMMD8, MAP2K6, ABCC4, OCRL, GSTO1,
PRPF4, ELOVL6, CCNE2, FOXG1, CHKB, PRKD3, PBLD, BAMBI, IFT52, MOCS2, EFHC1, MEP1A, PHLPP2, CHIT1, CALML4, MSMO1, CEBPA, NPM3, TMEM106C, PLEKHF2, PLA2G4A, IMPA2, ARL3, INSIG1, DYNLT1,
NMT2, HBD, CDKN1B, QRSL1, FMO5, LRP2, PTGER3, BIRC5, SNCA, SULT1B1, LORICRIN, PCCA, TBL1XR1, ACE2, EPHX2, PRKCA, FOXC1, QPCT, MAT2B, VIL1, RNF138, PDE4D, IL27RA, ZNF277, GSAP,
FGFR1, NSMCE4A, TDP2, SLC4A1, ENC1, HIC2, E2F5, PSME1, TFPI, FAM162A, GALNT1, OIP5, CYBRD1, STOML2, UQCRC2, TMEM50B, PRUNE1, DEGS1, DSG1, CAVIN2, MINPP1, TMEM14A, PDZK1, RMND1, ERCC8,
FLT3LG, MYB, RNF5, KYAT3, SPINK4, ID3, KIF1B, GUCA2A, LRBA, GRB7, ANPEP, DCTN3, GBA3, RANBP1, PCYOX1, MMRN1, ASF1A, ADORA2B, RBBP8, CLCA4, SPON1, SATB2, S100A10, NRN1, NDUFB5,
CAPZA2, LIAS, YEATS4, HAUS4, SMIM8, ANXA4, DIPK1A, GAL, NEK2, SLC25A5, PRKAR2B, RPRD1A, COX15, FCMR, ZNF226, AKR7A3, CLC, USH1C, GMNN, METTL9, HS2ST1, ERLIN2, ATP5PB, C11orf71, C1QBP

Decreased expression (248):
KYNU, MX1, KRT7, G0S2, ALDH1A3, HSPA1A, ACKR3, IFI44L, CXCL8, S100A8, LIMCH1, NEFH, IFI27, ISG15, ANO1, TCN1, CX3CR1, KLK11, ALOX5AP, TNS3, ACSL1, IER5, CD163, SLC2A10, ROBO1,
CEBPB, OAS3, DST, LMO2, HERC5, IFI6, MGLL, BST2, MLPH, CADM1, TYROBP, C1QB, ASS1, RB1, IFIT3, SNAP25, MX2, PDZD2, MID1IP1, IFI44, LAMB3, SLPI, CRISPLD2, IL6, LGALS3BP,
IFIT1, ZEB2, NIBAN1, INSR, S100A9, ECM1, LAMP5, TPBG, CD93, PFKFB3, UCP2, CHGB, MTUS1, IGFBP5, CD55, XAF1, PODXL, SLC39A8, GOLGA8H, NCF2, OAS2, ARAP2, HMOX1, EEF1A2, NRCAM,
MAGEA3, EGR1, KLK10, SERPINB2, PLXNB2, COL15A1, CD14, IGF1, THBS4, PSAP, SLC43A3, C1QA, CD53, MS4A4A, CEACAM6, GADD45B, IRS2, APOD, HSPA6, GAS6, TNFRSF21, KIF2C, RSAD2, MPRIP, GREM1,
HSPH1, CSRP2, IRS1, ANXA3, TIMP3, IRF7, TSPAN13, TMEM176B, HERC6, L1CAM, C1R, RRBP1, SCG5, PPP1R13B, ATF3, TGFA, PLXNC1, IL1RN, LMCD1, CNTN1, CSF1R, HCLS1, PMEPA1, GUSBP3, FSTL3,
LCP1, LCN2, RUNX1, MPPED2, PHLDA3, DUSP4, VPS37B, PIEZO2, BAZ2B, CCL20, RND3, MCOLN1, ITGB2, TUBA4A, HLA-B, TGM2, C3, CCL4, DNAJB6, PCDH17, TIMP1, SAMSN1, INHBA, LAMP3, AMIGO2,
DYNLL1, GOLGA8A, VWF, CYB5R2, MAFB, GADD45A, DOCK9, AGR2, FCGR2A, RRAGD, AZGP1, IFI16, TASOR2, CUX1, SLC31A2, LAMC2, HSPB1, CLEC2B, CFB, MXRA5, SERPINB5, TENT5A, MN1, TSC22D2, FNDC3B,
MYRF, RGS16, ABHD4, LAT2, MAP4K4, CD99, CXCL1, LONP1, SSH3, LPCAT1, QKI, MEG3, TIPARP, CDCP1, FCGR3B, CHAC1, SIRPA, RARRES2, VEGFA, PRRC2C, CYBA, COL7A1, IL1B, ADGRE5, HEATR1,
INA, S100P, STIP1, PHLDA1, LIF, APOL1, OPTN, SYT1, PIEZO1, FKBP2, PLCB4, HSPA2, POU2AF1, CEL, KRT17, DHRS2, CCN3, FHL2, RTN2, ZMAT3, ITGB4, JMJD6, MFAP5, FOSB, PMAIP1,
ETS2, TNIP1, PLIN2, ZNF281, INPPL1, F13A1, YIPF3, COL16A1, ADAR, ALCAM, SLC7A5, FEZ1, CXCL5, GSTP1, LAMB1, GRK5, EGFL6, NKX3-1, AP3D1, DNAJB2, SDC1, FGF1, STXBP2

Gene set: SI
sucrase-isomaltase (alpha-glucosidase). This gene encodes a sucrase-isomaltase enzyme that is expressed in the intestinal brush border. The encoded protein is synthesized as a precursor protein that is cleaved by pancreatic proteases into two enzymatic subunits sucrase and isomaltase. These two subunits heterodimerize to form the sucrose-isomaltase complex. This complex is essential for the digestion of dietary carbohydrates including starch, sucrose and isomaltose. Mutations in this gene are the cause of congenital sucrase-isomaltase deficiency.[provided by RefSeq, Apr 2010] (NCBI Entrez Gene Database, 6476)
Link: https://ncbi.nlm.nih.gov/gene/6476
